# Tudor-Domain Protein Tdrd7 Hspb1 GSE134384 1

Organism: Mus musculus
Source: Enrichr library RNAseq Automatic GEO Signatures Mouse
Set type: genes differentially expressed between conditions of a GEO RNA-seq study

Up-regulated or higher (250):
Abce1, Actr3, Adra2b, Ak6, Akap14, Aldh1a1, Ammecr1, Angpt2, Atp13a5, Atp5mk, Atp5pb, Bbip1, BC003331, Bclaf1, Bicd1, Bnip3, Bnip3l, Btbd1, Btf3l4, Bzw1, C1d, Cacybp, Cald1, Canx, Capza2,
Casp7, Cbx3, Ccnc, Cct8, Cd2ap, Cdc50a, Cetn2, Cetn3, Cflar, Chrdl1, Cmpk1, Cnot7, Cops2, Csmd2, Scp2, Cyp11a1, D430041D05Rik, Dazap2, Dhx32, Dipk1a, Dnaja1, Dpm1, Drc8, Dstn, Dynlt3,
Dzip3, E330034G19Rik, Eid1, Eif1a, Eif2s1, Eif3e, Eif3j2, Eif5, Eloc, Erh, Ermap, Etfa, Exoc5, Fahd1, Far1, Fcho2, Fkbp3, Fra10ac1, Fundc2, Fxr1, Gcg, Gfm2, Gls, Gm10177, Gm10443,
Gm12338, Gm14117, Gm14305, Gm14308, Gm14326, Gm14494, Gm14567, Gm15500, Gm17131, Gm19798, GM20388, GM21962, GM28048, Gm29397, Gm38393, Gm42669, Gm5641, Gm6863, Gm8325, Gm9531, Gpbp1, Gtpbp4, Guf1, H3f3a, Hat1,
Hmcn1, Hmgb1, Hmgcs1, Hnrnpa3, Hsp90aa1, Hsp90b1, Hspa5, Htatsf1, Ide, Idi1, Idi1-ps1, Ifi203, Ift25, Ipo7, Kctd12, Kif5b, Kras, Krcc1, Las1l, Dld, Lif, Llph-ps2, Lrrc17, Lypla1, Magt1,
Med21, Med7, Morf4l1, Mrps33, Ms4a5, mt-Atp6, mt-Atp8, mt-Nd2, mt-Nd3, mt-Nd6, Myo7b, Mzt1, Naa50, Nap1l1, Ndufa1, Necab1, Npm1, Lnpk, Ogn, Ola1, Ormdl1, Ostc, P4ha1, Paip1, Pgam1,
Pgk1, Pilra, Pkp2, Plaa, Plekhs1, Poln, Ppp1cb, Prdx1, Prpf40a, Psmc6, Rab18, Rag1, Ramac, Rap1a, Rbis, Rbm25, Rida, Rnf113a1, Rpl22, Rpl22l1, Rpl23, Rpl30, Rpl31-ps8, Rpl36a-ps2, Rpl39,
Rpl5, Rps15a, Rps24, Rps27, Rps27l, Rps6-ps4, Rps6kb1, S100a4, Sarnp, Scnn1b, Scoc, Selenof, Selenot, Sem1, Septin2, Serf1, Serp1, Sh3bgrl, Slc30a9, Smim10l1, Smim8, Sms, Snrpe, Spop, Sppl2a,
Sptssa, Srp14, Srp54a, Srp9, Ssb, Ssr3, Stxbp6, Sub1, Sumo1, Sumo2, Tax1bp1, Tbc1d15, Tbca, Tcea1, Tceal8, Tex30, Tfrc, Thoc2, Thoc7, Tia1, Timm8a1, Tmed2, Tmem167, Tmlhe, Tmprss11e,
Tmx1, Tpt1, Trak2, Ttc14, Ube2b, Ube2d3, Ube2n-ps1, Ube2v2, Uchl3, Ufm1, Uox, Upf3b, Uqcrb, Usp16, Vamp7, Vma21, Wdr41, Yipf4, Yme1l1, Yy2, Zbtb8os, Zfand6, Zfp40, Zfp781b, Zfp932

Down-regulated or lower (250):
Celsr1, Gm7336, Cmip, Ptov1, Dhcr7, Tmem132a, Arhgef1, Furin, Gm10240, Ubap2, Rnpepl1, Fgd5, Mast4, Sox12, Shb, Pakap, Spen, Bmp1, Med12, Zfp385a, Mettl22, Wnk2, Zer1, Ncor2, Akr7a5,
Kdm6b, Setd1b, Gltp, Rere, Ccnd3, Npr1, Efs, Aebp1, Pacsin3, Gan, Avp, Ppm1e, Cela1, Ttyh3, Micall1, Pkdcc, Adgrb2, Hspb6, Metrnl, Igsf9, Mospd3, Susd4, Sbf1, Bcl9l, Cand2,
Rnd2, Cdk18, Hgsnat, Ceacam10, Ptprs, Ube2o, Mipol1, Rhob, Cyb5r3, Rbm38, Dpysl4, Cic, Rtl8a, Pcnx3, Sema4a, Epha2, Dcakd, Mapk7, Fbxl19, Slit3, Abtb2, Tcf3, Fignl2, Jun, Gm15801,
Itgb1bp1, Cpt1a, Tnrc18, Epn1, Hfe, Nsmf, Syvn1, Efhd2, Lamb2, Abcc6, Hspb1, Fam222a, Tcf7l1, Lrp1, Gm3055, Map2k2, Pdlim7, Arhgef17, Rnf187, Cdc42bpb, Abhd17a, Pitx3, Sdc3, Stk35, Usp2,
Ctnnd2, Ppp1r15a, Dyrk1b, Plekhg5, Nfic, Samd4b, Mylk, Hmx1, Snx22, Gm4202, Cbarp, Dctn1, Ncdn, Sptbn2, Chrna4, Scand1, Jund, Gli2, Tysnd1, Haus7, Cbx6, Tmem200b, Tle5, Atn1, Wnt7b,
Epb41l1, Foxe3, Nuak2, Clip2, Rps2-ps6, Rpl35rt, Pom121, Casz1, Metrn, Adamtsl4, Szt2, Zmiz1, Fscn1, Mapk8ip1, Abcc8, Apbb1, Slc22a17, Lpin1, Plxnb1, Ints3, Mafb, Lama5, Zfp523, H1f10, Ephb3,
Nfasc, Adnp, Kifc3, Igdcc4, Abca2, Lmf2, Atp13a2, St8sia2, Ccdc85c, Ckb, Prr12, Htra3, Amigo3, Pygm, 2610005L07Rik, Iqsec3, Frmpd1, Map1s, Kcnj11, Wiz, Armc5, Fbxo10, Prrc2a, Klhl22, Med25,
Arhgap39, Rex1bd, Pgam1-ps2, Ptp4a3, Rtl8b, Rbck1, Ube2ql1, Cdc42ep4, Lrfn4, Rmc1, Clip3, Klhdc8b, Tdrd7, Lrp10, Pigt, Gm13370, Gpsm2, Pnpla2, Ptprf, Rptor, Slc35d1, Rara, Spns2, Pstpip2, AC152063.15,
Zswim8, Gm8783, Gse1, Cited4, Chrng, Gm2223, Ccn3, Plxna1, Entrep1, Eif4a-ps4, Hdac4, Fam234a, Trim8, Gaa, Gm7666, Adcy5, Pink1, Kmt2b, Prrt4, Dyrk2, Usp45, Zfp574, Fzr1, Rhbdf2, Ap2a1, Nicol1,
Npr2, Rpl29, Mfap2, Traf3, Zmiz2, Nhsl3, Brsk2, Adra2c, Fam20c, Celsr2, Hspg2, Trim62, Snrpa, Ints1, Scaf1, Ankrd46, Cckbr, Ptpru, Dpagt1, Bgn, Hsf4, Entrep3, Emilin2, Btbd17

Study: GSE134384
